tcf12 21972416 linnegflt3poscd127posly6dneg bone marrow lof mouse gpl1261 gse27402
Mus musculus, Enrichr library TF-LOF Expression from GEO

Study: GSE27402
Set type: genes differentially expressed after knockdown, knockout, mutation or overexpression of the named gene
Resource: http://www.ncbi.nlm.nih.gov/geo/

Up-regulated or higher (190):
Sln, Il20rb, Vamp8, Ywhaz, Mrc2, Bckdhb, Sdccag8, Anxa2, Heatr5b, Clspn, Uqcr10, Elac2, Foxred1, Med14, Scube1, Pdia5, ORF61, Prxl2a, Bmal2, Aldoa, D130052B06Rik, Chn2, Vcf1, A430033K04Rik, E2f6,
Gm10835, Eif4ebp2, Rdh7, Thap4, Ndor1, Cts7, LOC100044627, Aen, Sanbr, Grcc10, Atp2c1, Gfpt1, Usp34, Slc25a5, Exosc10, Nol10, Tmbim1, Polr3d, Mfn2, Sap18, Fam170b, Kcnq2, Ptger1, Thg1l, 4930438A08Rik,
C1ql3, Pus3, Isoc2b, Arl6ip4, 4930577N17Rik, 4930435N07Rik, Thrap3, Rhobtb2, 1700008O03Rik, Jam2, Ryr3, Prkcd, Klhl28, Brap, Potefam1, Mturn, Mrpl48, Pih1d2, Pgrmc2, Polr3h, Tom1, Rnaseh2b, Sirt5, Vcan, Cdkl4,
BC021891, Grip1, Trim23, Sod2, Gpr146, Prr14, Abhd12, Fam149a, Nono, Bcl2l13, Rasl11b, AU019823, Eif3i, Sh2d3c, Klrb1b, Ier2, H2-T18, Magohb, Bend7, Ttc14, Pafah1b1, Ptgs1, GM3601, Tysnd1, Son,
Adamts7, Atic, Mblac1, Skp2, Ascc2, Ptcd3, Vps33b, Arhgap17, Phb2, Mtr, Cs, Nme1, Tbl1xr1, Htra2, Fbxw2, Abcb10, Map2k4, Rassf9, Dram1, Oxt, Mcf2, Cd83, Wnt2b, Thy1, Recql5,
Zswim2, 4933438B17Rik, AIM1, Alox15, A330068G13Rik, Ngfr, Crkl, Pigt, Ugp2, Zfp185, Pard3bos1, Itfg1, Nceh1, Galnt2, Hadhb, Enox1, Zfp959, Micu2, Scn1a, Trmt6, Mcph1, AI256396, Ablim2, Immp2l, Mcoln1,
Etv1, Nsd2, Gstp1, 9530056K15Rik, Khdrbs1, Brca2, Ypel1, 1700040D17Rik, Fam236f, Kmt5a, Adamts9, Cd22, 4930470H14Rik, Tbcb, Gm13112, Ahnak2, 9430018C23Rik, Manbal, 4933437F24Rik, Sin3a, Pkd1, Gzmn, C8b, Faap20, Gabrp,
Alg6, Prob1, Prcp, Epb41l2, Stat5b, Sfmbt1, Med31, Gabrr1, Cfap144, Il11ra1, Cacna2d2, Snx19, Alpk1, 4933411G06Rik, Use1

Down-regulated or lower (157):
4833412C15Rik, 4930512B01Rik, 4930564D02Rik, 4931407E12Rik, 4931429P17Rik, 4933406P04Rik, 5830426C09Rik, 6330565B04Rik, 8430437B07Rik, 9330156P08Rik, 9430011C21Rik, 9530018H14Rik, A930007A09Rik, Ace2, Aff4, AI854703, Ak5, Akr1c20, Alb, Ammecr1l, Anapc10, Ap1g1, Apol6, Apol7e, Arhgap8,
Atad2, Atoh1, AU022332, AU041480, AW050198, BC006965, BC022687, Bspry, C030004G16Rik, C530005A16Rik, C530014P21Rik, C77370, C80993, Cat, Catsper1, Ccdc39, Cdc73, Cdca2, Cdk19, Cenpe, Cers3, Chst9, Cideb, Cldn7, Copg2os2,
Cyp4v3, D1Pas1, D8Ertd620e, Dnajc13, E230008O15Rik, Eda, Elavl3, Eno1b, Ephx3, Erich2, Ero1b, Esrrb, Exoc6, Fcrl2, Firre, Gabra1, Gjc1, Gm10776, Gm13648, Gm38457, Gm9779, Gm9983, Gtpbp1, H13, Hmg20a,
Igf2bp3, Il17rc, Jmjd4, Kcna7, Elk3, Klhdc2, Klrc1, Lamb1, Lamb3, Lamtor2, Letmd1, Limch1, Lingo1, LOC552882, Maneal, Map1a, Map2k7, Map6, Mbnl2, Miga2, Mpdz, Mpzl2, Mrpl33, Mtmr4, Mtss1,
Mylk2, Neurod2, Nfat5, Nsd3, P2ry13, Pak5, Paqr6, Pde4b, Phxr2, Ppp1r15b, Ppp3ca, Ppp4r1l-ps, Prl6a1, Prpf40b, Prr35, Prss2, Psapl1, Ptpn13, Rab29, Rasgrf1, Rbm20, Rcor3, Rgn, Rgs9bp, Rilpl2,
Rpl35, Rtp4, Sall1, Samd12, Scn9a, Setd1a, Slc13a1, Slc25a36, Slc5a2, Slc6a14, Smim7, Sp8, Spata6, Sult6b1, Syne1, Tcf12, Tet2, Tgtp1, Tm7sf3, Tmem139, Tmem179b, Tspan8, Vmn1r49, Vxn, Wdr43,
Ythdc1, Zbtb20, Zbtb4, Zfp595, Zfr, Zfy2, Znrf1
